KRT12
Homo sapiens, Harmonizome dataset LINCS L1000 CMAP CRISPR Knockout Consensus Signatures

keratin 12, type I. KRT12 encodes the type I intermediate filament chain keratin 12, expressed in corneal epithelia. Mutations in this gene lead to Meesmann corneal dystrophy. [provided by RefSeq, Jul 2008] (NCBI Entrez Gene Database, 3859)

Link: https://ncbi.nlm.nih.gov/gene/3859
Set type: gene perturbation
Association: gene-gene associations by differential expression of gene A following perturbation of gene B
Measurement: gene expression by L1000 assay

Increased expression (250):
CFB, TXNDC9, KYNU, GPRC5A, LTF, GCH1, CXCL13, AKR1C2, AKR1C3, HSPA1A, DKK1, POLR2D, ACAA1, ALDH1A1, H2AC6, F5, SAT1, ANXA3, CP, CYP1B1, CKS2, MICAL2, PTP4A1, GALNT3, KRT19,
CD52, HNMT, C1S, TM4SF1, LCN2, DNAJB9, CD58, ALB, CLDN10, TGM2, CD55, TPD52L1, PALLD, MREG, VNN1, TSPAN6, S100P, COL11A1, IL6ST, S100A2, BAG2, AKR1C1, ACSL3, AK4, DSG2,
GLUL, MMP12, SLC38A6, LY96, CHI3L2, NCK1, MYB, TNFSF10, ABLIM1, AOX1, HPD, LYPLA1, PHACTR2, CHI3L1, CD59, SLPI, SERPINA1, SLC1A1, GGH, LAMC2, BIK, AGT, CPB2, IL32, SERPINA3,
NAT1, EFEMP1, CFI, PLAAT4, APOH, PTER, GATM, MAP7, PCSK6, TFPI, SERPINB1, ORM1, UFM1, SOD2, ABHD3, TMEM176B, ATP6V1C1, MAL, TUBB2A, TRAM1, INHBA, ARPP19, EPCAM, HSD17B6, ORC4,
SGPP1, ATF3, FGG, FMO5, DCPH1, TM4SF4, HTATIP2, PLEKHF2, ASPN, FUCA1, IMPA1, AKR1B10, FZD6, PLOD2, LUM, NPL, HAT1, IL18, MNAT1, GOLT1B, SLC19A2, MARCHF7, LXN, PLS1, NEBL,
POSTN, ITGAV, PAH, LIPT1, SULF1, SLC26A2, TMEM126B, SC5D, SCEL, PHLDA2, DCN, UGT2B28, POU2AF1, TSPAN8, CLIC5, NAB1, CXCL10, PDCD10, RRAGD, MSMO1, CPVL, CLMN, RIDA, CLDND1, SHTN1,
KDELR3, PERP, TSPAN1, HMGCS1, MRPL13, RARRES2, PDP1, CHIC2, ATP6V1D, SORL1, SLC31A2, GULP1, PMAIP1, RASGRP1, ATP6V1G1, KRCC1, PLG, SH3TC1, OAT, MET, SPINK1, C1R, IL15, OSBPL9, FTH1,
LEPROT, DPY19L4, IQGAP2, MOB4, MMP7, ALDOB, CGRRF1, MPZL2, FAS, ISG20, DYNC1I2, CRISP3, SCARB2, COMP, ADH1C, EPS8L2, BIRC3, MAOB, PHF11, ANXA2P2, MTX2, DYNLT3, DMTF1, MTERF3, ZBED2,
MAT2B, PHYH, GBA1LP, H2BC5, AMBP, TMEM176A, ESRP1, NPC2, ROBO1, GCA, MRPL19, PLSCR1, FGA, VPS4B, FOS, INPP4B, RPS4Y1, ID1, WASHC4, IL1R1, COBLL1, MS4A4A, CYP2E1, RFK, B3GNT2,
ANXA1, RRAS, HSPH1, HIGD1A, ESD, KCNK1, DOCK9, MRPL42, KRT23, COPS2, GOT1, CTSH, PDZK1, LMBRD1, F3, TNFAIP3, EFNA1, UBXN4, CCNE2, CFH, CXCL9, MIR22HG, MARCHF5, ANKRD12, TMEM59

Decreased expression (249):
BEX1, TFF3, APOD, FCGBP, XIC, TFF1, PRUNE2, CANT1, CX3CR1, SPON2, RNPS1, MX1, C2CD5, NID1, CFD, RNASE2, LAMA4, P4HB, SLC2A3, FBL, FHL1, HEY1, DEGS1, RTN2, NETO2,
LCP1, PCSK1, PGAM1, FOXM1, AZU1, SCGB2A2, GOLGA8H, CNPY3, ENO2, SRGN, STK10, NRN1, EEF1A2, KIF20A, FASN, MEF2C, CCND2, MLPH, CIT, SNAP25, BCHE, FLNC, LDOC1, APEX1, CDSN,
PRPF8, CRABP2, FRZB, TCTA, DCLK1, CPE, LY6E, PGF, IMPDH2, CENPE, GSDMB, PKM, SH2B3, FABP6, ARID1A, SMYD3, LSM5, NCAM1, PARP1, CTBP1, GRIA2, ELANE, MX2, TASL, UNC13B,
KRT2, FAR2, CTSG, ANGPT2, MEN1, LAMP5, RBPJ, CD320, PF4, GPD1L, TYROBP, SEZ6L2, NSD2, P3H2, STUB1, TIMP4, DNMT1, MUC2, CXCL14, KAT6A, TENT5A, MAZ, HNRNPM, PARP2, TIMELESS,
ZNF160, NCAPD3, NELL2, LGALS3BP, TSEN2, NCOR2, AKR7A2, KRT1, SNRPA, ZNF512B, LRP8, PRKDC, NDRG1, MSX1, TUFM, SLC6A8, PCYOX1L, CDH1, SMC1A, PRR11, CD248, MARCKS, FAM13A, FTO, FANCG,
ACTN4, MLF2, INA, ERP29, STMN2, KCNK3, HMG20B, VARS1, PARM1, SRM, TMEM45A, CHRDL1, RHOA, PTP4A3, ADGRL3, TBXA2R, ATP6V0D1, SF3B3, ICMT, MLEC, PPP1R1A, PKIA, KRT14, NES, RGS5,
SMTN, PFAS, CD93, AARS1, ACLY, LORICRIN, SRPX, MAMLD1, PRAME, SSR2, KARS1, COPS7A, PRTN3, CDC7, PHB2, RLN1, TPSAB1, RNASE3, FBXW12, PLEK, LRP4, BCAP31, YKT6, SACS, H2AX,
FKBP9, SLC25A6, ITGA7, LMNB2, CBX7, GTF2H3, APOLD1, GRB7, PIK3CD, THBS4, SFRP1, LPCAT1, HNRNPA1, GTF3C1, HNRNPA2B1, ATP1A2, MCM3, HNRNPD, ENTREP3, TLE1, CTPS1, RFNG, DSC1, CAV1, RFC5,
CUTA, FHOD1, CA6, CSTA, RASIP1, RPA1, ILF3, MED22, GGA1, MPRIP, MELK, PIMREG, EDNRB, HAUS2, KIAA0930, PLP2, SGCG, ESYT1, LCE2B, HLA-F, SEMA6A, GGA3, BCKDK, USP7, ENOPH1,
KCNN2, PPT1, UBE2C, KIF4A, ZYX, ZC3HAV1, PAFAH1B1, QSOX1, NPIPB3, SCGB1D2, LONP1, STC2, RNF187, COLEC12, TNNC2, ARMCX6, GLDC, RAB36, SELENBP1, HNRNPH1, COL4A1, DCX, UBE2G2, PDGFRB
